Gene set: GSE79291 1 V 0 STREPTOZOTOCIN MOUSE
Species: Mus musculus
Database: Enrichr library RummaGEO DrugPerturbations 2025
Study: GSE79291
Set type: genes differentially expressed after treatment with a drug or compound
Resource: https://rummageo.com/

Up-regulated or higher (106):
- Abcb5 (ATP-binding cassette, sub-family B member 5)
- Abcc8 (ATP-binding cassette, sub-family C member 8)
- Acsl6 (acyl-CoA synthetase long-chain family member 6)
- Actc1 (actin, alpha, cardiac muscle 1)
- Adgrg1 (adhesion G protein-coupled receptor G1)
- Ampd3 (adenosine monophosphate deaminase 3)
- Areg (amphiregulin)
- Arhgap36 (Rho GTPase activating protein 36)
- Arhgef38 (Rho guanine nucleotide exchange factor 38)
- Arl14epl (ADP-ribosylation factor-like 14 effector protein-like)
- Asb2 (ankyrin repeat and SOCS box-containing 2)
- Atp2b4 (ATPase, Ca++ transporting, plasma membrane 4)
- Rad54l (RAD54 like (S. cerevisiae))
- Bdkrb2 (bradykinin receptor, beta 2)
- Calml3 (calmodulin-like 3)
- Card11 (caspase recruitment domain family, member 11)
- Ccdc120 (coiled-coil domain containing 120)
- Cdca3 (cell division cycle associated 3)
- Cdkl4 (cyclin dependent kinase like 4)
- Cebpa (CCAAT/enhancer binding protein alpha)
- Ces5a (carboxylesterase 5A)
- Cfap54 (cilia and flagella associated protein 54)
- Cited4 (Cbp/p300-interacting transactivator, with Glu/Asp-rich carboxy-terminal domain, 4)
- Cldn3 (claudin 3)
- Clec1b (C-type lectin domain family 1, member b)
- Cnn3 (calponin 3, acidic)
- Crabp1 (cellular retinoic acid binding protein I)
- Crybb1 (crystallin, beta B1)
- Efna3 (ephrin A3)
- Elfn2 (leucine rich repeat and fibronectin type III, extracellular 2)
- Enox1 (ecto-NOX disulfide-thiol exchanger 1)
- Eppk1 (epiplakin 1)
- Exph5 (exophilin 5)
- F2rl1 (F2R like trypsin receptor 1)
- Fam167a (family with sequence similarity 167, member A)
- Fstl3 (follistatin-like 3)
- Gdf6 (growth differentiation factor 6)
- Gins1 (GINS complex subunit 1)
- Gins2 (GINS complex subunit 2)
- Gldn (gliomedin)
- Grk3 (G protein-coupled receptor kinase 3)
- Hpgds (hematopoietic prostaglandin D synthase)
- Hspb7 (heat shock protein family B (small) member 7)
- Igsf3 (immunoglobulin superfamily, member 3)
- Itgad (integrin, alpha D)
- Kcnj11 (potassium inwardly rectifying channel, subfamily J, member 11)
- Kcnj3 (potassium inwardly-rectifying channel, subfamily J, member 3)
- Kit (Kit proto-oncogene receptor tyrosine kinase)
- Klhl38 (kelch-like 38)
- Lpin3 (lipin 3)
- Lrfn3 (leucine rich repeat and fibronectin type III domain containing 3)
- Mt3 (metallothionein 3)
- Mybl2 (Myb proto-oncogene like 2)
- N4bp2l1 (NEDD4 binding protein 2-like 1)
- Nefl (neurofilament, light polypeptide)
- Neurl1b (neuralized E3 ubiquitin protein ligase 1B)
- Npas2 (neuronal PAS domain protein 2)
- Nt5c1a (5'-nucleotidase, cytosolic IA)
- Osbpl10 (oxysterol binding protein-like 10)
- Pak1ip1 (PAK1 interacting protein 1)
- Pappa (pregnancy-associated plasma protein A)
- Pdk4 (pyruvate dehydrogenase kinase, isoenzyme 4)
- Perp (PERP, TP53 apoptosis effector)
- Pfkp (phosphofructokinase, platelet)
- Pigr (polymeric immunoglobulin receptor)
- Plcd4 (phospholipase C, delta 4)
- Plin4 (perilipin 4)
- Plpp2 (phospholipid phosphatase 2)
- Pnpla2 (patatin-like phospholipase domain containing 2)
- Ppp5c (protein phosphatase 5, catalytic subunit)
- Psrc1 (proline/serine-rich coiled-coil 1)
- Rab15 (RAB15, member RAS oncogene family)
- Rasl10b (RAS-like, family 10, member B)
- Rbm20 (RNA binding motif protein 20)
- Rell2 (RELT-like 2)
- Rph3al (rabphilin 3A-like (without C2 domains))
- Rrm2 (ribonucleotide reductase M2)
- S100a14 (S100 calcium binding protein A14)
- Sack1b (scaffolding CK1 anchoring protein B)
- Samd9l (sterile alpha motif domain containing 9-like)
- Spp1 (secreted phosphoprotein 1)
- Sh3rf3 (SH3 domain containing ring finger 3)
- Shox2 (SHOX homeobox 2)
- Siglec1 (sialic acid binding Ig-like lectin 1, sialoadhesin)
- Slc25a27 (solute carrier family 25, member 27)
- Slc25a30 (solute carrier family 25, member 30)
- Slc26a1 (solute carrier family 26 (sulfate transporter), member 1)
- Slc2a4 (solute carrier family 2 (facilitated glucose transporter), member 4)
- Slc4a3 (solute carrier family 4 (anion exchanger), member 3)
- Slc6a17 (solute carrier family 6 (neurotransmitter transporter), member 17)
- Spag5 (sperm associated antigen 5)
- St18 (suppression of tumorigenicity 18)
- Stk39 (serine/threonine kinase 39)
- Syn2 (synapsin II)
- Sytl2 (synaptotagmin-like 2)
- Tc2n (tandem C2 domains, nuclear)
- Tekt4 (tektin 4)
- Tent5b (terminal nucleotidyltransferase 5B)
- Thbs3 (thrombospondin 3)
- Tmigd3 (transmembrane and immunoglobulin domain containing 3)
- Tnmd (tenomodulin)
- Trim2 (tripartite motif-containing 2)
- Tsc22d4 (Tsc22 domain family, member 4)
- Ung (uracil DNA glycosylase)
- Wnt10a (WNT family member 10A)
- Zhx3 (zinc fingers and homeoboxes 3)

Down-regulated or lower (80):
- Abca5 (ATP-binding cassette, sub-family A member 5)
- Amph (amphiphysin)
- Arfip1 (ARF interacting protein 1)
- Arhgap32 (Rho GTPase activating protein 32)
- Bend4 (BEN domain containing 4)
- Btrc (beta-transducin repeat containing protein)
- Cacna2d2 (calcium channel, voltage-dependent, alpha 2/delta subunit 2)
- Cdc42se2 (CDC42 small effector 2)
- Cdk5rap2 (CDK5 regulatory subunit associated protein 2)
- Cdk7 (cyclin dependent kinase 7)
- Cdon (cell adhesion associated, oncogene regulated)
- Cers6 (ceramide synthase 6)
- Dpf3 (double PHD fingers 3)
- Dpysl5 (dihydropyrimidinase-like 5)
- Elf4 (E74 like ETS transcription factor 4)
- Eya1 (EYA transcriptional coactivator and phosphatase 1)
- Fbln7 (fibulin 7)
- Fgfr4 (fibroblast growth factor receptor 4)
- Fign (fidgetin)
- Fktn (fukutin)
- Fnbp1l (formin binding protein 1-like)
- Gabpb2 (GA repeat binding protein, beta 2)
- Gas7 (growth arrest specific 7)
- Gdf5 (growth differentiation factor 5)
- Golm1 (golgi membrane protein 1)
- Gpd2 (glycerol phosphate dehydrogenase 2, mitochondrial)
- Gpn1 (GPN-loop GTPase 1)
- Hexim1 (hexamethylene bis-acetamide inducible 1)
- Hjurp (Holliday junction recognition protein)
- Hoxc5 (homeobox C5)
- Hspa12a (heat shock protein family A (Hsp70) member 12A)
- Ikzf2 (IKAROS family zinc finger 2)
- Il13ra1 (interleukin 13 receptor, alpha 1)
- Jarid2 (jumonji and AT-rich interaction domain containing 2)
- Kcng2 (potassium voltage-gated channel, subfamily G, member 2)
- Kcnj12 (potassium inwardly-rectifying channel, subfamily J, member 12)
- Klrg1 (killer cell lectin-like receptor subfamily G, member 1)
- Lrrc1 (leucine rich repeat containing 1)
- Lrrc49 (leucine rich repeat containing 49)
- Malt1 (MALT1 paracaspase)
- Metrnl (meteorin, glial cell differentiation regulator-like)
- Msl2 (MSL complex subunit 2)
- Mtss1 (MTSS I-BAR domain containing 1)
- Nek1 (NIMA (never in mitosis gene a)-related expressed kinase 1)
- Ntng2 (netrin G2)
- Pals1 (protein associated with LIN7 1, MAGUK family member)
- Pbx2 (pre B cell leukemia homeobox 2)
- Pcdh19 (protocadherin 19)
- Pdzd2 (PDZ domain containing 2)
- Pak1 (p21 (RAC1) activated kinase 1)
- Pkp2 (plakophilin 2)
- Pld6 (phospholipase D family member 6)
- Plxdc2 (plexin domain containing 2)
- Postn (periostin, osteoblast specific factor)
- Prr5l (proline rich 5 like)
- Pxmp4 (peroxisomal membrane protein 4)
- Rgl1 (ral guanine nucleotide dissociation stimulator,-like 1)
- Rhbdl3 (rhomboid like 3)
- Robo2 (roundabout guidance receptor 2)
- Rora (RAR-related orphan receptor alpha)
- Samd5 (sterile alpha motif domain containing 5)
- Septin11 (septin 11)
- Sirpa (signal-regulatory protein alpha)
- Slc35b4 (solute carrier family 35, member B4)
- Slc68a1 (solute carrier family 68 member 1)
- Smarca2 (SWI/SNF related BAF chromatin remodeling complex subunit ATPase 2)
- Snx31 (sorting nexin 31)
- Spats2l (spermatogenesis associated, serine-rich 2-like)
- Star (steroidogenic acute regulatory protein)
- Steap3 (STEAP family member 3)
- Sulf1 (sulfatase 1)
- Tenm3 (teneurin transmembrane protein 3)
- Uaca (uveal autoantigen with coiled-coil domains and ankyrin repeats)
- Uprt (uracil phosphoribosyltransferase)
- Vcpkmt (valosin containing protein lysine (K) methyltransferase)
- Vps13a (vacuolar protein sorting 13A)
- Zdbf2 (zinc finger, DBF-type containing 2)
- Zfp423 (zinc finger protein 423)
- Zfp521 (zinc finger protein 521)
- Zfp62 (zinc finger protein 62)
